Systematic Affecting Red Traits GSE87710 1
Homo sapiens, Enrichr library RNAseq Automatic GEO Signatures Human

Study: GSE87710
Set type: genes differentially expressed between conditions of a GEO RNA-seq study

Up-regulated or higher (250):
ABCB5, AC025335.1, ACP5, AF011889.5, AK7, AKAP4, ALKBH5, ALKBH6, AMDHD2, ANKRD53, ARG1, ATP6V0C, ATP6V1A, ATP6V1D, ATP6V1G2-DDX39B, BIRC2, C1orf116, CA1, CACUL1, CARD6, CATSPERG, CCDC117, CCDC28A, CCNDBP1, CD247,
CD2AP, CDKN2D, CELF1, CEMP1, CEPT1, CH17-258A22.4, CH17-260O16.1, CH17-431G21.1, CHIC2, CHMP4BP1, CHORDC1, CIART, CISD2, CMTR2, CNPPD1, COLEC11, CPEB1, CTB-50E14.5, CTSV, CUL4A, CYP4F3, DASS-161H22.6, DBNDD1, DCAF10, DENND2D,
DEPP1, DGKG, DSEL, ECSIT, EGLN2, ELF4, ELL3, ENO2, EPG5, EPSTI1, ERBIN, EVA1C, EVPL, EXOC6B, FAM219A, FAM234B, FAM50B, FEM1A, FMR1, FNBP1L, FO538757.1, FUNDC1, GALNT4, GALNT5, GET4,
GID8, GLE1, GPD2, GPRASP3, GSKIP, HACD2, HERC4, HIF1AN, HMGB2, HSD17B13, HSPA1B, HSPBAP1, HTRA3, IDS, IFI30, INO80C, IRGQ, KCNJ12, KLHDC10, KPNA3, KREMEN1, KRT1, KRT79, LAMP2, LAMTOR3,
LETM2, LMOD1, MACC1, MAFK, MAP1A, MAP2K3, MAP3K7, MARCHF9, MBNL3, MED28, MGLL, MSRB1, MVP, MYLIP, MYO18B, NAP1L5, NCEH1, NEDD8-MDP1, NET1, NIPSNAP3A, NLN, NOAZFP, NPTN, NR1D1, NR4A2,
NRARP, NRAS, NSG2, NUP58, OAZ2, ORMDL3, OSR2, P2RX5, PAICSP1, PI16, PINK1, PKDCC, PKP1, PLBD2, PLD6, PLEKHB2, PPM1A, PRCP, PRDX1, PROS1, RAB6A, RAP1GDS1, RAP2B, RBM38, REEP3,
RELN, RENBP, RETREG2, RGS10, RGS3, RHBDL2, RNF38, RNPS1, RORA, RP11-113D6.10, RP11-215P8.1, RP11-295K3.1, RP11-382A20.3, RP11-74M13.4, RP3-354N19.3, RP5-1022E24.6, RRAGC, RTN4, RTP4, S100A3, SAMD9, SAMD9L, SDS, SELENOT, SELPLG,
SERINC1, SERPINF2, SERTAD3, SFN, SFRP2, SGIP1, SGTB, SHISA4, SHISA5, SLC16A1, SLC18B1, SLC25A45, SLC25A46, SLC25A51, SLC2A14, SLC49A4, SLC71A1, SNAI2, SNCA, SOSTDC1, SPACDR, SPPL3, ST7, STK26, STX6,
SYNRG, TANC2, TAS1R1, TBC1D3, TBC1D3B, TBC1D3L, TCEANC, TDG, TDP2, TECTA, TFDP1, TFPI, TIGD2, TIPARP, TLCD2, TM2D1, TMEM167A, TMEM167B, TMEM245, TMEM63B, TMEM88, TMUB2, TNFAIP3, TRAC, TRMT1L,
TRPV2, TSPAN18, TSPAN31, TTC1, TTC33, TUBB3, UBB, UBE3D, VWF, WASH5P, WWP1, WWP2, XPO4, ZBTB18, ZDHHC15, ZDHHC20, ZFAND6, ZKSCAN8, ZKSCAN8P1, ZNF271P, ZNF771, ZRSR2P1, ZSCAN12P1, ZSCAN16, ZSCAN26

Down-regulated or lower (250):
ABCB9, ABCC1, ABCD1, ABHD8, AC009950.1, ACADS, ACBD4, ACTA2, ACTG1, ADAMTS14, AGBL5, AIMP2, ANKRD52, ANO1, ANO10, ANO7L1, AP1B1, ARHGEF11, ARL2, ARMC10, ASNS, ATP13A3, ATP1A1, BAHCC1, BCAN,
BCL3, BCR, BRD1, BTBD2, C11orf21, CAPN15, CAPZB, CAVIN1, CCDC32, CCDC6, CD93, CDC50A, CDK16, CES2, CHAC1, CHERP, CLCN4, CLIP2, CLUH, CNN2, COPS3, CPT2, CRYM, CTSF, CYB5D2,
DALRD3, DCAF16, DCTN5, DDIT4, DDX19B, DENND2B, DLGAP4, DNAJC8, E2F3, EIF3I, EML3, ENTR1, EPAS1, ERI3, ESPN, ESYT1, ETS2, EVL, FAM78A, FGFRL1, FMC1-LUC7L2, FOXK1, FOXP4, G0S2, GAB3,
GALNT2, GAPDHS, GATA2, GPC4, GPT2, GPX3, GPX4, GRHL1, GSS, GTF2I, H4C14, HBBP1, HCG4P3, HHIPL1, HIPK2, HIVEP3, HLX, HNF4A, HOXA10, HOXA9, HPGDS, HPS6, ICAM3, IDH1, IGFBP7,
INPP5B, INPPL1, IPO4, IQGAP2, ISY1-RAB43, ITGAM, IZUMO1, JAG2, JSRP1, KCNK1, KCTD17, KLHDC8B, KSR1, LAMC1, LAP3, LIF, LIX1L, LLNLF-176F2.1, LPIN1, LRRC56, LRRC8D, LYN, MAP2K2, MAP3K10, MAPRE3,
MARK4, MARS1, METTL16, METTL23, MIB2, MICOS13, MID1IP1, MREG, MRPL51, MRPS18B, MTSS1, MTSS2, MYL6B, NAA40, NAP1L1, NBPF20, NCK2, NDUFV2P1, NECTIN2, NF1, NR2F1, NSDHL, ORAI3, OSBPL1A, OSBPL6,
PABIR3, PANX2, PAPPA, PCSK4, PCYT2, PDE4A, PDIA6, PGAP1, PGGHG, PHACTR4, PHYH, PIAS3, PLD3, PLEKHF1, PLXNB2, PNPO, POLR2E, POMGNT2, PPP2R5B, PRELID1, PRMT2IP, PSMB5, PTPRJ, QRICH2, R3HDM1,
RAB31, RAB43, RERE, RGL2, RHOQ, RNF24, ROGDI, RP11-20I23.1, RP11-463D19.2, RP11-468E2.1, RP11-577H5.5, RP11-694I15.7, RPL27A, RPL7, RTL9, SACK1A, SAMM50, SAPCD2, SAV1, SEMA7A, SEPTIN10, SHB, SHPK, SLC17A9, SLC30A9,
SLC35E2B, SLC41A1, SLC45A3, SLIT2, SND1, SNX27, SPEG, SPTBN2, ST20-MTHFS, ST3GAL5, STRN4, STXBP1, SYDE2, TAGLN2, TARBP2, TBC1D14, TCTN3, TEX22, TGFB1, TGFBR1, THEMIS2, TLCD3A, TMEM102, TMEM219, TMT1A,
TNFRSF10D, TNFRSF1A, TNFSF13, TPM1, TPSAB1, TPSG1, TRIO, TTYH2, TXNRD3, UCKL1, UMAD1, UNC119B, UQCR10, USH1G, VEGFB, VPS37B, VPS52, VTI1B, XPC, ZMAT5, ZNF106, ZNF395, ZNF425, ZSWIM4, ZYX
